Organism: Homo sapiens
Source: Harmonizome dataset Carcinogenome Chemical Perturbation Carcinogenicity Signatures
Set type: small molecule perturbation
Association: gene-small molecule perturbation associations by differential expression of gene following small molecule perturbation
Measurement: gene expression by L1000 assay

Increased expression (36):
- ADRB2 (adrenoceptor beta 2)
- MOK (MOK protein kinase)
- PNKP (polynucleotide kinase 3'-phosphatase)
- MAMLD1 (mastermind like domain containing 1)
- CBR3 (carbonyl reductase 3)
- ATP11B (ATPase phospholipid transporting 11B (putative))
- SSBP2 (single stranded DNA binding protein 2)
- CHN1 (chimerin 1)
- SNAP25 (synaptosome associated protein 25)
- CXCL2 (C-X-C motif chemokine ligand 2)
- EGF (epidermal growth factor)
- PRR15L (proline rich 15 like)
- ANO10 (anoctamin 10)
- PLSCR3 (phospholipid scramblase 3)
- CYCS (cytochrome c, somatic)
- IKBKE (inhibitor of nuclear factor kappa B kinase subunit epsilon)
- CCNF (cyclin F)
- KIF20A (kinesin family member 20A)
- CCN6 (cellular communication network factor 6)
- MAP7 (microtubule associated protein 7)
- PMM2 (phosphomannomutase 2)
- DCUN1D4 (defective in cullin neddylation 1 domain containing 4)
- YTHDF1 (YTH N6-methyladenosine RNA binding protein F1)
- WASF3 (WASP family member 3)
- TBX2 (T-box transcription factor 2)
- DYRK3 (dual specificity tyrosine phosphorylation regulated kinase 3)
- FOS (Fos proto-oncogene, AP-1 transcription factor subunit)
- PYCR1 (pyrroline-5-carboxylate reductase 1)
- SFTPB (surfactant protein B)
- ANKRD28 (ankyrin repeat domain 28)
- PPM1D (protein phosphatase, Mg2+/Mn2+ dependent 1D)
- CKS1B (CDC28 protein kinase regulatory subunit 1B)
- HSD11B1 (hydroxysteroid 11-beta dehydrogenase 1)
- AMBP (alpha-1-microglobulin/bikunin precursor)
- SMC5 (structural maintenance of chromosomes 5)
- DDX42 (DEAD-box helicase 42)

Decreased expression (37):
LDHD, CASP7, OXA1L, POLR2I, ALDH1A1, ZNF586, TLCD3A, CCNB2, ZMIZ1, KDM3A, GNAS, ST6GALNAC2, TARBP1, RBM42, DDX3Y, PSENEN, PDCD5, SNX11, ETS1, SPINK5, ZYX, FCGBP, ZNF274, FABP5, ACADS,
ZFP36, CDC25B, LSM14A, TACR2, NR2E1, TBCB, NRN1, NDUFB4, GFER, TRAPPC14, STYXL1, CAPNS1

Gene list: CRCGN008_HEPG2_24H:P10
BRD-K63993117 5.08 um perturbation at 24 h in HEPG2 (Carcinogenome)
